Organism: Homo sapiens
Source: Harmonizome dataset NIBR DRUG-seq U2OS MoA Box Gene Expression Profiles
Set type: drug perturbation
Association: gene-drug perturbation associations by differential expression of gene following drug perturbation
Measurement: gene expression by RNA-seq

Increased expression (4):
MYL6, ATOX1, PSMG3, RPS18

Set: AE-38-EW82_10uM
Dose=10uM (Novartis)
